Organism: Homo sapiens
Source: Enrichr library LINCS L1000 Chem Pert
Set type: genes differentially expressed after treatment with a drug or compound
Resource: https://clue.io/

Up-regulated or higher (39):
CIAPIN1, COMT, CDK10, CACNA1C, ALDOB, B3GALT1, ALG12, GAP43, TBKBP1, ARFRP1, DDX19A, CPNE6, ZNHIT2, CD6, ZNF783, GBE1, CASKIN2, IFNA2, H3C8, CCR3, CYP3A43, ASB4, NQO2, GNAS, DNAJC24,
LPCAT3, ZNHIT6, CEP85, CYP1A1, ARHGAP25, KSR1, GCAT, KRTAP9-9, CNNM3, ARID4B, APOE, APBB2, HCG4, ECEL1

Down-regulated or lower (56):
- ADCY9 (adenylate cyclase 9)
- AK2 (adenylate kinase 2)
- AKT1 (AKT serine/threonine kinase 1)
- AOX1 (aldehyde oxidase 1)
- APC2 (APC regulator of Wnt signaling pathway 2)
- APRT (adenine phosphoribosyltransferase)
- ARHGAP33 (Rho GTPase activating protein 33)
- ATP6V0A2 (ATPase H+ transporting V0 subunit a2)
- BIRC2 (baculoviral IAP repeat containing 2)
- BRD3OS (BRD3 opposite strand)
- CALU (calumenin)
- CD44 (CD44 molecule (IN blood group))
- CD47 (CD47 molecule)
- CDKN2D (cyclin dependent kinase inhibitor 2D)
- CLPS (colipase)
- COLGALT2 (collagen beta(1-O)galactosyltransferase 2)
- CYP2W1 (cytochrome P450 family 2 subfamily W member 1)
- DCAF11 (DDB1 and CUL4 associated factor 11)
- GMFB (glia maturation factor beta)
- GTF2H3 (general transcription factor IIH subunit 3)
- GULP1 (GULP PTB domain containing engulfment adaptor 1)
- HBB (hemoglobin subunit beta)
- HMOX1 (heme oxygenase 1)
- HUNK (hormonally up-regulated Neu-associated kinase)
- HUS1 (HUS1 checkpoint clamp component)
- IGFBP2 (insulin like growth factor binding protein 2)
- IL12A (interleukin 12A)
- IL22RA1 (interleukin 22 receptor subunit alpha 1)
- IPO7 (importin 7)
- ITGB5 (integrin subunit beta 5)
- ITIH4 (inter-alpha-trypsin inhibitor heavy chain 4)
- ITSN2 (intersectin 2)
- JUN (Jun proto-oncogene, AP-1 transcription factor subunit)
- KIF18B (kinesin family member 18B)
- MRM1 (mitochondrial rRNA methyltransferase 1)
- NENF (neudesin neurotrophic factor)
- NFKBIE (NFKB inhibitor epsilon)
- NPM1 (nucleophosmin 1)
- NPM3 (nucleophosmin/nucleoplasmin 3)
- NR2E3 (nuclear receptor subfamily 2 group E member 3)
- NR4A3 (nuclear receptor subfamily 4 group A member 3)
- NRP1 (neuropilin 1)
- PDIA6 (protein disulfide isomerase family A member 6)
- PHC1 (polyhomeotic homolog 1)
- PLP2 (proteolipid protein 2)
- PTPRC (protein tyrosine phosphatase receptor type C)
- PTPRJ (protein tyrosine phosphatase receptor type J)
- PVR (PVR cell adhesion molecule)
- SMC4 (structural maintenance of chromosomes 4)
- TBC1D1 (TBC1 domain family member 1)
- TCFL5 (transcription factor like 5)
- TCP11L1 (t-complex 11 like 1)
- TOR1AIP1 (torsin 1A interacting protein 1)
- VCAM1 (vascular cell adhesion molecule 1)
- ZKSCAN4 (zinc finger with KRAB and SCAN domains 4)
- ZNF10 (zinc finger protein 10)

Gene set: CPC002 HCC515 24H-endecaphyllin x-10.0
